Benztropine (mesylate)_SHP-77
Homo sapiens, Harmonizome dataset Tahoe Therapeutics Tahoe 100M Perturbation Atlas

Benztropine (mesylate) perturbation in SHP-77 cell line (Tahoe Therapeutics)

Set type: drug perturbation
Association: gene-drug perturbation associations by differential expression of gene following drug perturbation
Measurement: gene expression by RNA-seq

Increased expression (100):
HSP90AA1 PTMA TOP2A CENPF PABPC1 SINHCAF HSPD1 HNRNPA2B1 FTL HSP90AB1 TENM1 MKI67 ZNF292 JAM3 NDRG1 ACTG1 RAD21 FTH1 RPS8 DNAJC1 WDR45B CA8 CKAP5 FOS YBX1
NAMPT PLOD2 KDM3A G2E3 EEF2 XPO1 NT5C3A ERO1A SPTBN1 DLGAP5 NUCKS1 SLC5A3 NFIA MATR3 GAPDH MIS18BP1 TUBB4B SMC4 GSE1 SEPTIN7 TPM3 RPS3 TRIO RPS2 MAP4K5
REV3L PPP6R3 NUP58 RPL11 SF3B1 HUWE1 RLF CCDC88A SERBP1 ATP8B1 RERE PRKDC H1-0 NOP58 SF3B2 PGK1 UBB USP3 P4HA1 SET MBNL1 AFF1 HDGF BBX WAC
OGA SMC3 PRC1 PCM1 RPL6 KIF1A ECT2 ANLN NCOR1 NR4A1 DYRK1A CTNNA1 BHLHE40 DNAJC5 CHD7 KMT2E FAT1 PEG10 CCNY KDM2A RPL8 RPRD2 KPNB1 PPP2R2A BNIP3

Decreased expression (100):
- NRG1 (neuregulin 1)
- SGIP1 (SH3GL interacting endocytic adaptor 1)
- ADARB2 (adenosine deaminase RNA specific B2 (inactive))
- GPC6 (glypican 6)
- GRIK1 (glutamate ionotropic receptor kainate type subunit 1)
- RIMS2 (regulating synaptic membrane exocytosis 2)
- STXBP5 (syntaxin binding protein 5)
- NALF1 (NALCN channel auxiliary factor 1)
- PDE10A (phosphodiesterase 10A)
- SMYD3 (SET and MYND domain containing 3)
- IGFBP5 (insulin like growth factor binding protein 5)
- VGF (VGF nerve growth factor inducible)
- GPC5 (glypican 5)
- SNTG1 (syntrophin gamma 1)
- NCKAP5 (NCK associated protein 5)
- RIT2 (Ras like without CAAX 2)
- PTCHD4 (patched domain containing 4)
- TSHZ2 (teashirt zinc finger homeobox 2)
- ST18 (ST18 C2H2C-type zinc finger transcription factor)
- KIF26B (kinesin family member 26B)
- EFNA5 (ephrin A5)
- SCG2 (secretogranin II)
- DOCK5 (dedicator of cytokinesis 5)
- FGF14 (fibroblast growth factor 14)
- KCNB2 (potassium voltage-gated channel subfamily B member 2)
- MYCBP2 (MYC binding protein 2)
- RORA (RAR related orphan receptor A)
- STC1 (stanniocalcin 1)
- AP1S3 (adaptor related protein complex 1 subunit sigma 3)
- NBEA (neurobeachin)
- KCND2 (potassium voltage-gated channel subfamily D member 2)
- PITPNC1 (phosphatidylinositol transfer protein cytoplasmic 1)
- CNKSR3 (CNKSR family member 3)
- STAT1 (signal transducer and activator of transcription 1)
- CACNA1A (calcium voltage-gated channel subunit alpha1 A)
- ESRRG (estrogen related receptor gamma)
- ZBTB20 (zinc finger and BTB domain containing 20)
- PCSK1 (proprotein convertase subtilisin/kexin type 1)
- CPE (carboxypeptidase E)
- CNTNAP2 (contactin associated protein 2)
- KCNMB3 (potassium calcium-activated channel subfamily M regulatory beta subunit 3)
- LSAMP (limbic system associated membrane protein)
- MDGA2 (MAM domain containing glycosylphosphatidylinositol anchor 2)
- ASIC2 (acid sensing ion channel subunit 2)
- ARB2A (ARB2 cotranscriptional regulator A)
- SDK1 (sidekick cell adhesion molecule 1)
- COL22A1 (collagen type XXII alpha 1 chain)
- GBE1 (1,4-alpha-glucan branching enzyme 1)
- MCTP1 (multiple C2 and transmembrane domain containing 1)
- PDE4D (phosphodiesterase 4D)
- IGFBP2 (insulin like growth factor binding protein 2)
- ZSWIM5 (zinc finger SWIM-type containing 5)
- CAMK1D (calcium/calmodulin dependent protein kinase ID)
- TANC2 (tetratricopeptide repeat, ankyrin repeat and coiled-coil containing 2)
- BACE2 (beta-secretase 2)
- KCTD8 (potassium channel tetramerization domain containing 8)
- NAV2 (neuron navigator 2)
- CHGB (chromogranin B)
- PELI2 (pellino E3 ubiquitin protein ligase family member 2)
- KCNJ6 (potassium inwardly rectifying channel subfamily J member 6)
- MCL1 (MCL1 apoptosis regulator, BCL2 family member)
- RIGI (RNA sensor RIG-I)
- GDAP1 (ganglioside induced differentiation associated protein 1)
- NELL1 (neural EGFL like 1)
- EXT1 (exostosin glycosyltransferase 1)
- FAAH2 (fatty acid amide hydrolase 2)
- EPHA6 (EPH receptor A6)
- MYT1L (myelin transcription factor 1 like)
- LDLRAD4 (low density lipoprotein receptor class A domain containing 4)
- ANKRD17 (ankyrin repeat domain 17)
- SP100 (SP100 nuclear body protein)
- PRG2 (proteoglycan 2, pro eosinophil major basic protein)
- DGKD (diacylglycerol kinase delta)
- TYW1 (tRNA-yW synthesizing protein 1 homolog)
- EIF2AK2 (eukaryotic translation initiation factor 2 alpha kinase 2)
- TENT5A (terminal nucleotidyltransferase 5A)
- CACNA1D (calcium voltage-gated channel subunit alpha1 D)
- DACH1 (dachshund family transcription factor 1)
- PARP14 (poly(ADP-ribose) polymerase family member 14)
- SCFD2 (sec1 family domain containing 2)
- NAV1 (neuron navigator 1)
- PAEP (progestagen associated endometrial protein)
- RPH3AL (rabphilin 3A like (without C2 domains))
- RAP2A (RAP2A, member of RAS oncogene family)
- PHF14 (PHD finger protein 14)
- IGF2BP3 (insulin like growth factor 2 mRNA binding protein 3)
- PLSCR1 (phospholipid scramblase 1)
- DGKB (diacylglycerol kinase beta)
- VPS13B (vacuolar protein sorting 13 homolog B)
- PTPRN2 (protein tyrosine phosphatase receptor type N2)
- CADM1 (cell adhesion molecule 1)
- SVIL (supervillin)
- CDK13 (cyclin dependent kinase 13)
- RPL4 (ribosomal protein L4)
- FNDC3A (fibronectin type III domain containing 3A)
- ANKH (ANKH inorganic pyrophosphate transport regulator)
- NKAIN2 (sodium/potassium transporting ATPase interacting 2)
- THSD7A (thrombospondin type 1 domain containing 7A)
- ZC3H12B (zinc finger CCCH-type containing 12B)
- FN1 (fibronectin 1)
